BB-87-SF89_10uM
Homo sapiens, Harmonizome dataset NIBR DRUG-seq U2OS MoA Box Gene Expression Profiles

Dose=10uM, Sepantronium, BIRC5 gene inhibitor targeting BIRC5 (Novartis, 10126189)

Link: https://pubchem.ncbi.nlm.nih.gov/compound/10126189
Set type: drug perturbation
Association: gene-drug perturbation associations by differential expression of gene following drug perturbation
Measurement: gene expression by RNA-seq

Increased expression (553):
UBC, TMSB10, RPS13, VIM, RSL24D1, RPL19, MT1E, RPS21, RPL38, ID3, RPL12, EIF1, RPL26, RPL9, RPLP1, RPL23, RPL27, RACK1, RPL31, RPL37, RPS4X, RPL27A, EEF1D, RPL4, RPS2,
RPS24, RPS27A, MT2A, RPS12, TMBIM6, ACTG1, RPS29, AVPI1, RPS3A, EEF1A1, RPS8, RPS23, RPS20, RPS16, TIMP1, RPLP2, PRDX5, RPS11, NR4A2, RPL15, TPT1, RPL32, SERF2, RPL36, PTP4A1,
RPS17, RPS6, GSTP1, RPL22, DDIT4, RPL35, PSMB3, LDHB, TAGLN2, RPL30, PFDN5, FOSB, POTEF, UBA52, TMA7, NBEAL1, CXCL8, HMGA1, RPL35A, NME1-NME2, RPL34, SERTAD1, XAGE1A, RPL39, PSMB4,
ATF4, RPL5, COX6A1, BTN3A3, FAU, RPL7, SLC25A5, CD63, RPL10A, CITED2, NFKBIA, UNCX, RPS19, RPL13A, MYL12B, PPIB, OCIAD2, ATP6V0B, HSP90AB1, COX4I1, RPL3, OSER1, FTH1, ARC, B2M,
PHLDA2, ID1, KLHL11, RAN, HSPA6, NPM1, SLC3A2, S100A2, PSMB1, GNAS, PFN1, KRT17, EIF3L, EEF1B2, CCT4, MMP10, UBB, COX5A, CCT5, DUSP12, RPS18, RPL14, FBL, AHCY, GAPDH,
S100A10, PSMA2, EIF3K, RPS7, UPP1, ATP5MF, YBX3, DUSP2, MDH2, RPL36A-HNRNPH2, TNFAIP3, RPL41, SLC25A21, GADD45A, YWHAB, RPL29, SLC2A1, LDHA, ZNF207, JUN, SH3BGRL3, ZNF90, GMNN, YBX1, RPL22L1,
RPS10, RPSA, RGS2, FTL, SSR2, RNASE1, RPL8, MFSD2B, CD44, BRD2, MYC, CCL20, CLIC1, COX6C, MAFF, ANXA2, EIF4A3, NACA, HNRNPF, DDX5, RPL23A, PPP3CA, FOS, SSR3, RPL18A,
SRSF3, PEA15, IER3, PFDN2, TPM2, ADM, PTX3, TYMS, TKT, BUB3, COX7A2L, CD59, AEN, HOOK2, CADM2, PTRH2, SSR4, PLK3, TM4SF1, KLHL15, PSMB7, CA2, ANKRD37, IL1A, BHLHE40,
RPS27, SNX5, PABPC1, UBALD2, DCDC2C, NDUFB4, SNRPD3, CSF2, PCNA, HLA-B, MT1X, ADRB2, PA2G4, RNF114, AIMP2, CTSC, RFPL4A, TAGLN, RORA, CCT2, UFD1, RNASEH2A, BAG1, DUSP10, SNU13,
HSPE1, SAP18, EIF3H, NME1, ID2, GGT1, RNF181, ANXA1, CEP76, MAP1LC3B2, VASP, SLC2A3, NR4A1, UBL5, PGK1, MRPL33, IER5L, CPEB2, RHOA, ATP5MC3, CENPN, TENT5C, RPS15, RND1, RPL7A,
CUTA, ZBTB21, ATF3, RPL36AL, PUF60, COX6B1, RPL28, DNAJB1, PTGS2, BTG3, SLC38A1, RPL6, PPP1R15A, UQCRH, TNFRSF12A, SGK1, PCDH8, EBNA1BP2, SLC25A3, PPA1, LPXN, GCNA, NUDT21, RNASE7, BDKRB1,
NDRG1, GADD45B, TAF4B, PTTG1, PLAUR, MTHFD2, NSA2, NDUFA6, POLR2G, BEX2, ATP5F1C, UQCRQ, PSMA7, NDUFS5, BTG1, EIF3M, SRI, TMED10, LOC102724023, CSNK2B, SEC61G, HNRNPA1, PSMG2, TMED5, CLEC1B,
ATP5F1B, ZFP36, MMP3, MCTP1, BAG3, PSMA1, CCT3, ZNF433, UBE2V1, GABARAPL1, NACA2, ZFP36L1, PTBP1, SDE2, RPS5, OLIG2, ATP5PO, SIX2, REV3L, POLR1D, ZNF669, RPL21, RPL17-C18orf32, NASP, MSN,
TUBB2A, HSPA1A, CD55, STK17A, TRMT112, GLRX, ITM2C, PIM3, ING1, SINHCAF, BUD31, MRPL13, NDUFA12, SLC19A2, CSRNP1, GTF2A2, PSMD7, SPRY2, PRDX4, CNBP, HLA-C, PPY, PPIH, PRR9, SNRPF,
TMED3, ANXA5, CCND2, SNAI1, FOXD1, GLIPR1, PSMB2, SLIRP, EGFL7, LOC102724428, RBM4, RSRC2, TOMM20, SUB1, ELOB, DNAJA1, HINT1, SERPINE1, C5orf46, CISD1, KITLG, MRPS15, NOP10, NEURL3, FKBP3,
CREBRF, NQO1, ATP5PB, MDH1, EMP1, SELENOW, GABPB1, DERL1, ERP29, PCBP2, MSX1, TMEM123, BCL6, TRIB1, KLF2, CD164, EMP3, CREB5, FRMD6, MAP3K8, VAT1, NOP58, HMOX1, PEBP1, UBE2N,
UXT, KDELR2, CRYM, AREG, CDV3, BMP2, CRYBG3, ASNS, DAND5, CXCL3, TM2D3, SNAI2, KDM4C, ATP5MC2, MED21, ZFAND2A, TOMM7, PCMT1, SPARC, PTHLH, ZNF547, SLC25A52, HSP90AA1, PPT1, DNAJB9,
LSM5, RAB5IF, EIF5, B3GNT2, ARF4, EIF3F, FNIP1, LACC1, MSX2, CHCHD2, BNIP3, ARID5A, ZNF57, RYBP, POLE3, HMGB2, NIFK, PTGES3, ZNF296, HSPA9, NAP1L1, MYLIP, CDC42, CCT6A, GDF15,
LAMTOR5, FERMT2, HEBP2, SLC30A1, APH1A, PYY, NGF, MRPL1, CD58, PPIF, PMAIP1, RAB11A, SSBP1, CNIH1, MRPS30, NDUFAB1, COX7B, GNG12, TOB1, EEF2, NTF3, CACYBP, IPO7, KLHL24, TMEM161B,
SKP1, SPINK1, CRTAP, GRPEL1, PNO1, COPS3, CCL3, ABHD14B, ZNF703, PLP2, ATP5PD, PSMD14, DSTN, CBX4, ITM2B, TAF10, MPC2, COLEC11, LGALS3, MAZ, KPNA2, EZR, CBLL1, JMJD6, RBM15,
SF3B6, FN1, LEPROTL1, SLC25A33, CEBPB, CCNJ, MRPL32, GPRC5A, PAIP1, ARMCX1, HLA-E, HRNR, CDC42EP1, BANF1, MYL12A, SRSF2, EIF4B, NEDD9, EOGT, RBM7, THAP1, PPP1R3B, RUMY1, DUSP5, MCTS1,
RSRP1, MEX3B, COTL1, ERO1B, HSBP1, HNRNPC, ZYX, NOP53, MAIP1, LITAF, ITPRIP, P4HB, SAR1A, PAWR, WHRN, SOD2, NAB2, NDUFB8, CCNL1, DSEL, PPP1R3C, DPYD, MRPL47, FEM1C, ZNF195,
EIF4A2, RPS25, NDUFAF2

Decreased expression (625):
NDUFAF8, NF2, DHRS2, SDF2L1, GSDMD, DTYMK, CENPM, PDZD2, NDN, CYREN, TRAPPC1, SDR39U1, SLC12A7, DOK1, CCM2, UBE2C, MVP, GPC1, TNRC18, COX8A, MICALL1, BLOC1S1, FES, TRIM56, CLPTM1L,
ARHGEF40, FAAP20, IMPDH1, MRPL41, MIEN1, CENPF, FASN, LAMTOR4, ANAPC11, LARP6, FADD, BRAT1, ZCCHC24, MAGED1, SRMS, REXO2, MXD3, SPSB2, PDXK, COMMD4, MRPL30, CCNF, ECI1, HSPB1, YDJC,
COL1A1, TRIP6, VPS28, TMSB4X, NEDD8, RANGAP1, ATOX1, RABAC1, TIPE1, SPG7, UBE2Z, AHNAK2, DPEP3, TBCB, SSNA1, NT5DC2, BCAR1, EIF4EBP1, TMEM205, DEXI, CCDC9B, CNPY4, P3H1, FANCA, EIF4EBP2,
TEDC2, INTS1, SAFB, TUSC2, PDCD7, P3H4, PEF1, FDXR, MAP7D1, RXRB, CBX2, MAGEF1, SUN2, SERPINB6, JTB, NDUFB10, CD81, PIF1, ZNHIT1, MRPS11, HERC2, PRKD2, FAM50A, FIS1, PRPF8,
FOXS1, PPP1R16A, KCTD2, SLC33A2, ORAI2, AP2S1, CHD4, ABCF3, RAB15, JPT1, MAGED2, HIF1AN, AAMDC, PTOV1, RAPGEF1, AAK1, RIPOR1, ANXA6, MYH9, TRO, UQCC3, HAUS8, TMEM132A, C1orf198, TLN1,
ZNF544, CISD3, TMEM37, TNRC6B, SIVA1, UQCR11, BMP4, GLIPR2, ST3GAL2, MARCKSL1, SYNPO, NTHL1, CARHSP1, PDE4A, KRT75, GLI2, LSM10, CUEDC1, TUBB4B, FLYWCH1, METRN, PAF1, NAT14, EXOC3, CAPNS1,
TEDC1, XPO1, NCOA1, FAM193B, DNAJC5, USP22, RIPK1, UBTF, MSRB1, C6orf89, C22orf39, DGCR6L, TMEM177, GSN, HDLBP, CCHCR1, PPP1CA, OGFR, CMTR1, RAB34, STARD10, RPS14, LAMA5, SPPL2A, GGA3,
LMBR1, PHLDA3, LZTS2, USP5, TBC1D1, PACSIN3, DGCR8, SGSM3, GOLGB1, SYNGR1, RNF34, TMEM9, TIMMDC1, ZNF749, SREBF1, SPEG, JOSD2, DECR2, KEAP1, DYNLRB1, CLU, LSM7, PHPT1, SHCBP1, MEA1,
ZKSCAN1, TMEM203, POLR3H, CKAP4, EHBP1L1, ZSCAN29, TRIOBP, NR2F6, RAD9A, SSC4D, MVD, SERPINH1, LCMT1, GUK1, DHRS4, MOGS, MLLT6, TACC3, DCP1B, NUP62, SMAD6, PRPF31, BRD3, GPX1, PSMB5,
ZC3H11A, BIRC5, VPS39, MKI67, PHLDB1, IMPA2, MDK, MYEOV, GTPBP3, SPTAN1, TBC1D14, SELENOO, KRTCAP2, ADNP, SIPA1, CSTF2T, GALE, USP25, SLC6A4, THAP7, PEX10, SACK1H, MCM6, NPDC1, CCDC102A,
ARMC7, CKAP5, TUG1, OXLD1, PARP2, MADD, PRAG1, C19orf81, MOV10, PGP, LAGE3, GNA12, GID8, EFNA4, TRMU, NCAPD2, TBCD, SLC39A13, MRPL14, HDGFL2, CST3, TUBG1, IRS1, PRMT2, PPM1F,
DTNBP1, LONP1, POLD1, POLE, PJA1, JUND, MAGED4B, LFNG, FJX1, TAF7, A1BG, TNIP2, FLYWCH2, TMEM250, RPS19BP1, MED6, CCS, BCL2L12, ARHGEF39, SNRNP200, STARD7, TRRAP, METRNL, HSPBP1, TPGS1,
HNRNPD, NAA38, YWHAH, GEMIN7, AP5B1, AHNAK, AFG3L2, CCDC85C, PPP1R26, HRAS, MRPL43, B3GAT3, SACK1D, ABHD16A, MFAP2, FBXO44, PRRC2B, FOXP1, INTS5, UBE4B, TMEM134, KIF4A, COA3, NHP2, ECH1,
PRR11, GRN, ANKRD11, P4HTM, ABHD15, NXN, MCM3, MPG, GRIPAP1, TACO1, TSTD1, CAVIN1, TAF15, CXXC5, CCT7, ZNF668, RNASE3, CASTOR1, MTFP1, PIP4K2C, AMOTL1, CPNE2, ARPC1A, PAFAH1B2, MAPKAPK2,
DIPK1B, SCX, TRABD, LOXL4, COPA, MVB12A, CXCL14, SLC25A1, TNNT1, ZFYVE26, NDUFB7, SALL2, STX10, NOL12, PCBD1, IQSEC2, RUNX1, PPOX, MRPS34, NAP1L4, ABHD11, UROS, UBOX5, PAXX, RNF213,
DNAJC1, EXOSC6, FAM20C, PLCB3, ARL2, E4F1, AURKA, ACOD1, MRTFA, FAM229B, PPFIA1, TTF1, TBC1D5, PTRH1, SMARCA4, CENPA, GOLGA3, CTDSP1, SLC1A4, TRMT2A, CENPT, WDFY3, TMEM160, SNRPB, SAPCD2,
CUEDC2, CHD6, FAT1, KLC1, ITGAE, KIAA0930, PPIE, ING5, CSK, PPP1R9B, SNX21, RRP1B, SELENOM, PROC, ASL, TIMM17B, TADA3, SRXN1, TCEA2, GAS2L1, JPT2, RTL10, KCNJ3, PPP4C, LRIG1,
ZBED1, TANK, AP1M2, YPEL1, SNRPA, WNT6, UNC45A, REPIN1, ANTKMT, ANAPC5, PTP4A3, RNF26, ARF5, AURKB, FAM168B, RMND5B, KCNG1, PINK1, ARFGAP1, URB1, PARP14, SPACA6, ROGDI, MAP4K4, CDIP1,
FADS2, FRMD8, MYPOP, RRP7A, SNX17, IRGQ, NAA40, ARLN, MIA3, SERGEF, PWWP3A, SLC38A10, DYNC1H1, GAS6, B3GALT6, SNRPN, CNOT9, PCNX3, RHBDD3, PLCXD1, TRPC4AP, CCNL2, MYH10, LSM4, PHETA1,
NONO, ADORA1, KDM5A, C1QTNF12, RBM23, RNF187, CDCA4, KCNH3, GNB1L, GTF3C1, MCRIP1, GET4, PAFAH1B3, UBL4A, GLI3, STMN1, PHC2, SCO2, NBEAL2, RBM6, NOL3, ARVCF, APOBEC3B, PMEPA1, TAF11,
BCL7C, ADCK5, HAGHL, LRSAM1, TSR3, MELK, TSEN34, PELP1, MAF1, ADD1, SLC29A4, TNNI3, MEPCE, NPLOC4, ITSN1, BRD3OS, TBKBP1, SUN3, RGS12, ERI3, RPL37A, IFNAR1, ZCCHC17, KPNB1, NT5C3B,
BLOC1S6, NSD1, SUV39H1, CHAC1, ERBB2, DNPH1, AP1S1, PGRMC2, POLD4, MAPK12, MRPS7, CERCAM, PPP1R10, B4GAT1, SNAPC4, UQCC2, RPRD2, COG8, TMEM115, RTL8C, ZNF7, KPTN, RECQL4, SLC35E2B, CAMK1,
ACADVL, ANP32E, NUDC, COL16A1, CHMP7, NAGK, HINT2, ARFRP1, POLA2, FBXO42, HPS4, ELMOD3, CDC42BPA, DYSF, UBN1, RBFA, MMP24, POLE4, MTLN, CNOT1, PACS2, MYO9B, PHACTR4, VPS72, STK11,
PACSIN2, LRRN1, MTG1, TECPR1, SRD5A1, CLDN15, GMCL1, ARHGEF10, HMX2, HOMER3, NUDT8, RABGGTA, DDX23, MYL2, NDUFA11, CCDC71, WNT11, D2HGDH, PET117, RSAD1, CACFD1, CCDC167, GSTM4, THTPA, PHF13,
RASSF7, CTDP1, PLEKHG2, PRKX, EDF1, CCDC24, EMILIN2, UBA1, GPNMB, UBXN2A, GPAA1, BUB1B, PCSK1N, NPPC, SLC27A1, MAN1B1, CKAP2L, ZNF579, PURB, SCRN2, ZNF609, RNPEP, SF3B3, RCCD1, BOK
